Organism: Homo sapiens
Source: Harmonizome dataset Tahoe Therapeutics Tahoe 100M Perturbation Atlas
Set type: drug perturbation
Association: gene-drug perturbation associations by differential expression of gene following drug perturbation
Measurement: gene expression by RNA-seq

Increased expression (100):
PODXL KCNMA1 TRIO COL5A1 IGFBP3 AHNAK SPTBN1 HSPA5 ADAMTS6 BHLHE40 LOX SOD2 AKT3 FBN1 SEPTIN9 POTEF FBXL7 COL5A2 CDH13 SPTAN1 SLC39A11 MACF1 CALR AKAP12 NAV1
TNIP1 HIP1 COL4A2 DST LOXL2 FTH1 ATP13A3 MYH9 NAV2 IQGAP1 LAMC1 THBS2 DIP2C COPA SPAG9 COL7A1 CANX SLC5A3 CYLD AGAP1 MSI2 ZMIZ1 AHNAK2 PLEC ABCA1
C1D ANKRD36 EGFR EEF1A1 VEGFA P4HA2 ZC3H11A ITPR3 DENND5A ZEB1 IGFN1 TPM3 MBNL2 CACNA2D3 FLNA GOLGA2 ZEB2 HIVEP2 AFF4 RASA3 CEP170 MDM2 SMG1 FNIP1 AUTS2
PBX3 GOLGB1 UBR4 HIVEP3 CELSR1 CTBP2 FSD1L UBAP2L SUPT6H SOX9 UBC TAOK1 P4HB OBSCN SQSTM1 TOP2B HERC4 VPS13C GIGYF2 FLNB FXR1 JAZF1 ZBTB7C ANTXR2 INSIG2

Decreased expression (100):
MT2A, TMSB10, GAPDH, VIM, SPARC, HLA-B, NDRG1, S100A10, MT1X, IFITM3, CD44, MARCKS, TPT1, FTL, CALM1, PLAT, IFITM1, RPS19, IFI6, RPLP2, S100A11, S100A6, RPL23, RPL35A, RPLP1,
CSTB, RPL36, LGALS1, HNRNPH1, B2M, RPS6, SH3BP5, ELL2, RPL32, EIF1, ID1, HLA-C, RPL31, STC1, PTMA, EGR1, TXNIP, RPL12, SLC38A1, HSP90B1, HSP90AA1, RPS21, RPL26, RPL35, RPS14,
RPS15, ANKRD12, TIMP2, ARL4C, ERRFI1, RPS23, RHOBTB3, UGCG, SEPTIN7, RPL37A, RPL9, RPS8, COX4I1, ISG15, PFN1, RPS13, RPL28, S100A9, COL1A2, IFIH1, DLG1, COL3A1, GNAS, RPL34, RNF168,
BSG, RPS27, SEC61G, RPLP0, S100A4, RPL27, PRRC2C, MYADM, ATP5F1E, RPS11, RRBP1, RPS12, PLAUR, CAVIN1, RPS3, CD81, RPS29, MCFD2, FAM162A, LY6E, RPS27A, CKAP4, RTN4, ACTR2, DEPP1

Set: Eplerenone_A-172
Eplerenone perturbation in A-172 cell line (Tahoe Therapeutics)
